Organism: Homo sapiens
Source: CM4AI KOLF21J CRISPRi Gene Perturbation Atlas, Harmonizome

Up-regulated genes (253):
ACSM4 ACTR5 ADAMTS12 ADRA2A AKNAD1 ALG10B ANGPTL6 ANKRD30B APOBEC4 APOC4 ARHGAP36 ASB11 ASB15 ASIP ATG4A BAG6 BBC3 BTBD16 BTBD19 BTNL3 C15orf40 C16orf78 C3orf85 CABCOCO1 CACNG3
CAGE1 CCDC185 CCL5 CD163 CD27 CD68 CDHR1 CELF3 CENPW CEP295NL CFAP119 CFAP206 CHRNG CLCF1 CLDN24 COL22A1 COPG2 CPB1 CREG2 CSNK1D CSNK2A2IP CSPG4 CST11 CTRB1 CXorf65
CYP1A1 CYP3A43 CYP4A22 DDN DEFB119 DHRS4L2 DLK1 DLX5 DMRTB1 DNAH8 DPH5 DUSP9 EDIL3 EIF2AK4 ELFN2 EPO ERVW-1 F2RL3 FBLL1 FGFBP1 FIGN FKBP4 FOXG1 FZD9 G6PC2
GALNT5 GLOD5 GNAT2 GNAT3 GNG8 GNLY GOLGA6B GON4L GPR142 GPR21 GPR37L1 GPR4 GRAMD1C GRIN3B GSTT4 HHIPL2 HLF HMOX1 HYOU1 ICAM4 IGFL4 IL17REL IL27 IL5RA IPO11
IRS1 KCNK3 KCNK9 KCNRG KIF12 KLHL1 KLK11 KLK14 LBHD2 LDHAL6A LEP LGALS12 LHX9 LIPH LIX1 LRP4 LRRD1 LST1 MEFV MEIS1 MME MPO MSRB3 MTMR6 MTTP
MYL10 MYL4 MYO1A MYO7B NAIF1 NDRG1 NFKBIZ NLRP4 NLRP6 NOL3 NR2F2 NR4A3 NT5C2 NWD1 OAS2 OAZ3 OCSTAMP OR2A1 OR5H6 OR9H1 ORM2 OSR1 OSR2 P2RX2 P2RY6
PATE2 PAX2 PAX4 PCDHGB5 PDE3A PDILT PEAK3 PGM5 PIK3CB PLA1A PLA2G2A PLCH2 PLCZ1 PLEKHS1 POLR3H POTEJ PPP2R5D PRB4 PRDM1 PRDM7 PRKCG PRM1 PROM1 PROSER2 PRPH
PTGS1 PTPRU PYHIN1 RAB36 RAB41 RAX RBM24 RBPMS RERE RFPL2 RHEX RIIAD1 RNASE2 RNMT ROBO3 RTL9 SAR1A SCN2A SCPPPQ1 SF3B1 SHANK1 SHCBP1L SIX3 SLC12A6 SLC25A31
SLC31A2 SLC38A3 SLC5A7 SLC6A18 SLF2 SMIM21 SMIM35 SMIM45 SNCA SPATA31H1 SPINK13 SPINT3 SPRR2A SSR1 SSTR5 ST6GALNAC2 STARD8 SYCE1L TAB2 TBC1D28 TBR1 TBX2 TCAP TCIM TEX35
TGM6 TMCO1 TMEM167A TMEM8B TMPRSS4 TNNI3K TP53I13 TRIM72 TRPV5 TSC22D1 TTLL2 TYRP1 UBE2Z USP50 VANGL2 VAX2 VSX2 VTI1A WDR37 WDR70 XPNPEP2 YIPF7 ZDHHC17 ZFYVE9 ZNF257
ZNF683 ZNF831 ZPLD1

Silenced gene: ANKRD63
